Gene set: Pegivirus Liver Transplantation Recipients GSE131504 1
Species: Homo sapiens
Database: Enrichr library RNAseq Automatic GEO Signatures Human
Study: GSE131504
Set type: genes differentially expressed between conditions of a GEO RNA-seq study

Up-regulated or higher (250):
FBRS, ADAMTS17, FAM86B3P, LY6G5B, FP325331.1, DNAH1, AVPR2, YPEL3, SGSM2, PKD1P6, P3H4, KCND1, GET4, MTND2P28, PPAN-P2RY11, MEIS2, RP11-486B10.4, REC8, PKNOX2, NPIPB4, ZNF598, C15orf40, SH3GL1, C1QTNF6, MTG1,
RAB43, PEAK3, MICALL1, RP11-192H23.4, SAP25, MT-ND1, FZR1, ZNF99, MAFK, DNAH9, AC008132.13, BPI, SCAF1, KCNG2, MALL, CCBE1, RTEL1-TNFRSF6B, MYH7B, SBNO2, CIC, RAVER1, PRRC2A, ARHGAP4, R3HDM4, SLC52A1,
TNK2, CDC42BPG, FAM153A, OLFM4, PHB1P6, ACSF3, PLIN4, SIGLEC1, LRCH4, STAG3L2, PSKH1, ANKRD11, RP11-274B21.2, ZNF414, MAPK8IP3, CTD-2575K13.6, RHOT2, LYRM4, KLHDC4, AP5Z1, CEP295NL, GRAMD1A, SIX4, AC017035.2, MUC5B,
IFI44L, HSPB9, ADORA2A, SPDYE16, SETD1A, RHBDF2, PNKP, RP11-274B21.3, PTK6, PHKA2, DRC5, TAS1R3, NOS1, TMEM163, ATAD3B, FBRSL1, BICRA, MYH11, RP11-358L22.2, RP11-347C12.1, CCDC57, AHDC1, PRRT2, CSAD, CDT1,
CFAP45, ZSWIM4, IGF1R, TTC21A, PIGQ, GABBR1, CHERP, CLCN6, CGA, SSTR2, AZU1, ARHGEF1, LINGO3, CFAP74, FHL3, FMNL1, LENG8, ZFP41, UNKL, WIZ, RP11-120K18.3, INTS11, GTPBP1, PIDD1, MT-ND5,
FLOT1, GRK6, IFIT1, COL18A1, IGHVII-30-43, MT-ATP6, NCF1B, NLRP1, DISP2, NDOR1, MBD6, JAK3, ASAH2B, CLASRP, CEACAM8, KRTAP9-6, PI4KAP2, SLC25A51, AGER, MT-ND3, TRPM4, CNBD2, SLC25A21, VASN, AGAP4,
ZBTB7A, DOT1L, ANO8, SLC9A8, VPS9D1, GATD1, MROH1, CNKSR3, HELZ2, TRIM72, RPL23AP23, ULK1, RERE, RP11-384K6.6, CRTC2, LIMK2, ZC3H3, SRCAP, PNPLA2, KMT2D, RP11-291L22.9, RNF44, ZMIZ2, KLF16, IL40,
CCDC9, FFAR2, GRIN2C, ZNF513, CENPBD2P, TSC22D4, SLC25A45, HDAC7, PTP4A3, PPIL2, CFHR1, FOXK1, PHRF1, GDI1, VAMP2, PDLIM7, KMT2B, IQCN, RASA4CP, PKD1, SAMD4B, SETD1B, STPG1, RP11-958N24.1, PTOV1,
ABCD4, FASN, ZNF865, ARPC4-TTLL3, HGS, CHKB, PODNL1, SRRM2, SLC26A11, MED25, TNFRSF14, PPP1R37, MLPH, MAP7D2, GTF2IP20, MOV10, BCL3, ALPK1, PLIN5, TMEM259, BBS5, NRIP3, LIN28A, ZDHHC8, RTKN2,
PRR29, PTDSS2, SREBF1, PRR12, TESK2, HAS3, TEDC1, MIB2, PML, IL12RB2, CMB9-22P13.1, CDHR5, ALDH1L1, DTX2P1, ABCA7, D2HGDH, MYADM, IDUA, RP11-206L10.2, CTRC, PAM16, FOXP3, IDO2, NRBP2, KDM6B

Down-regulated or lower (250):
ABCC3, AC010970.2, AKAP19, AL109923.1, ANAPC10, ARHGAP18, ARHGEF12, ARL1, ARL5A, ARL6IP5, ATP5F1C, ATP5F1E, ATP5MC3, ATP5ME, ATP5MK, ATP5PB, BCAP29, BCCIP, BEX3, BMP6, BRK1, C12orf75, C1orf198, C1QA, C1QB,
CAMTA1, CASP3, CAVIN2, CCT3, CCT6A, CCT8, CD101, CD226, CD9, CDKN2AIP, CEP20, CH17-5A7.1, CIAO2A, CKAP5, CLCN3, CLU, CMPK1, COPS4, COPZ1, COX6A1, COX6C, COXFA4, CTDSPL, CTTN, CXCL5,
DAB2, DCAF12, DCK, DDX43, DENND4C, DERL2, DNM3, DSTN, ECHS1, EEIG2, EID1, EIF2AK1, EIF6, ELOVL7, ENDOD1, ENKUR, EPRS1, ERLEC1, ETFA, EVC, F2R, FH, FIP1L1, GABARAPL2, GET1,
GFOD1, GLO1, GMPR, GNAZ, GNG11, GSKIP, GTF2A1, GUCY1B1, H2AC6, H2AC8, H2AZ1, H2BC11, H2BC12, H2BC12L, H2BC5, H3C10, H4C11, H4C3, H4C5, HAX1, HMGB1P5, HMGN4, HSP90B1, HSPA4, HSPA8,
ISOC1, ITGB1, ITGB3, ITGB5, KPNA2, LAIR2, LANCL3, LNX1, LPAR6, LTBP1, MAGED2, MBNL2, MDGA1, MEA1, MEIS1, MFAP3L, MICA, MMD, MRPS35, MSANTD3, MTPN, MTRNR2L1, MTRNR2L10, MTRNR2L11, MTRNR2L12,
MTRNR2L4, MTRNR2L6, MTRNR2L8, MYCBP, MYL12A, MYL12B, MYL6, MYLK, NAA50, NCKAP1, NDUFA13, NENF, NLK, NNT, NUDT2, NUDT21, ODC1, OR2W3, OST4, OSTC, OSTF1, P2RY1, PARD3, PCMTD1, PCNA,
PDE5A, PDIA6, PF4, PGGT1B, PIP4K2A, PKHD1L1, PLAAT3, PLOD2, POLE3, POLR2G, PPM1A, PPM1L, PPP1R7, PRKAR2B, PRRC1, PSMB6, PSMD14, RAB11A, RAB27B, RAMAC, RAN, RANBP1, RAP1GDS1, RAPH1, RBM8A,
RDH11, RECQL, RGPD1, RHOBTB1, RHOC, RNF11, RNF2, RP11-1035H13.3, RP11-561B11.2, RPA1, RPA2, RPL22L1, RPL26, RPN2, RPS24, RSU1, SACM1L, SAMSN1, SCAMP1, SCCPDH, SCOC, SCP2, SEC14L5, SELP, SEPTIN11,
SH3BGRL, SLC25A46, SLFN14, SMAD5, SMAP1, SNCA, SPARC, SPIN1, SRP14, SRPRB, SSX2IP, STOM, SUCLA2, TAL1, TAX1BP3, THAP11, TIPRL, TLR3, TM9SF3, TMEM50A, TMEM70, TMSB4X, TNFSF4, TRPV6, TSC22D1,
TUBA1B, TUBB1, TXNIP, UBB, UGP2, UQCRB, UQCRH, USP12, VAMP7, VCL, VDAC1, VDAC3, VTI1B, XK, XRCC5, YIPF5, YWHAH, YWHAQ, ZBED4, ZCCHC17, ZDHHC2, ZMAT2, ZNF22, ZNF367, ZSCAN12
